PFKL
Homo sapiens, CM4AI KOLF21J CRISPRi Gene Perturbation Atlas, Harmonizome

Up-regulated genes (250):
ABCA8, ABL2, ACE2, ADAM7, AHSA1, ANAPC11, ANGPTL3, APBB3, APLNR, APOC2, APRT, AQP8, ARSD, ART1, ASB5, ASCC1, ATP6V0C, AZGP1, BLMH, BROX, BTBD19, C1QL3, C3AR1, CACYBP, CBY2,
CCDC195, CCN2, CCN3, CCNB3, CCR3, CD3D, CD80, CD8A, CDH10, CDH5, CELA3B, CELF6, CEP295NL, CFAP299, CHI3L1, CHRDL2, CIROZ, CLDN16, CMTM5, CPB1, CRYGA, CTSZ, CXCR4, DEFB131B, DES,
DEUP1, DMKN, DNAAF6, DNAAF8, DNAJC22, DNASE1L2, DUOX2, DYNLRB2, EDN1, EIF2D, EMX2, ENPP7, EPO, EPX, ERAP2, ETV3L, FABP1, FAM219B, FATE1, FBXO40, FCMR, FGF6, FGF8, FGF9, FOXN3,
GALNT5, GDPD3, GJA4, GLTP, GNG5B, GPR151, GPR35, GPT, GRAP, GRAP2, GRP, H3C14, H4C12, HMGCLL1, HNF4A, HP1BP3, HTR4, IGSF10, IL10RA, IL17REL, IL1B, IL2RA, IL32, ILRUN, IRGM,
KCNA1, KLHL28, LIMCH1, LIMS4, LOC124902436, LOXL4, LRRC25, LRRD1, LRRN2, LVRN, MAB21L4, MAGED4, MAP3K14, MAPKAPK2, MCAM, MDH2, METTL23, MORN5, MRPL14, MRPS10, MS4A12, MTNR1B, MYEOV, MYH13, MYLK4,
NANOGNB, NDUFB1, NDUFV1, NELL1, NLRP7, NOS2, NR4A3, NRAP, NRROS, NSUN5, NYAP1, NYX, OIT3, OPRM1, OR10A4, OR11A1, OR14A2, OR1D2, OR2V1, OR51B5, OR7A17, OTOR, P2RY4, PAG1, PAPSS1,
PCDHB10, PDCD1LG2, PDE6A, PERM1, PFDN2, PFKFB3, PGAM4, PGBDF, PHETA2, PHF19, PKDREJ, PLAA, PLRG1, PNMA5, PRDM13, PROP1, PRR15L, PRSS55, PSMB8, PSMD5, PTH, PTPN22, QPCTL, RAB7B, RASA3,
RBM42, RBP4, RETNLB, RGL4, RHAG, RHOXF2, RNASEL, RNF113B, RNF222, RNF39, ROBO4, RRAD, S100A5, SACK1D, SCEL, SCN10A, SERPINB3, SIGLEC8, SLC17A6, SLC1A6, SLC22A13, SLC25A41, SLC35G5, SLC6A7, SLC9A9,
SLIT3, SOSTDC1, SPDYE11, SPINK13, SRGAP1, SST, STEAP4, STYXL1, SUPT20HL1, SUSD5, SYNE3, TAF7L, TEKTL1, TFEC, TFF2, THEMIS2, THRSP, TIMD4, TM4SF20, TMEM215, TMEM238, TMIGD1, TMPRSS11D, TOGARAM2, TOMT,
TOX3, TP53I11, TRAF3IP3, TRIM73, TRPV2, TSNAXIP1, TTC9B, UBE2U, UGT2A1, UPB1, VAX2, VPS4A, WNT8B, ZNF441, ZNF467, ZNF561, ZNF568, ZNF596, ZNF618, ZNF777, ZNF793, ZNF84, ZNF98, ZP3, ZPLD1
